# CPC019 PC3 24H-BRD-K07005393-10.0

Organism: Homo sapiens
Source: Enrichr library LINCS L1000 Chem Pert
Set type: genes differentially expressed after treatment with a drug or compound
Resource: https://clue.io/

Up-regulated or higher (58):
ADH5 ADSL AKR1C2 ANKRD12 ANXA2P1 APOE ARID1A ASRGL1 ATF1 ATP6V0A1 ATXN10 C5 CACNA1D CALD1 CCDC144A CCL25 CD81 CHM CIZ1 CLEC4A CLN3 CLTA CNKSR1 CPED1 CREB1
CRY2 CYP2W1 DCAF10 DNMT3L DPT EDEM3 EPOR ERLIN1 FOXC2 GAPDH GTF2F1 HIP1R HNRNPH3 IL27RA ITGB4 KCNAB1 NEUROG3 NOS3 NPR2 OR2B2 OSBPL7 PKP3 PMPCA PPP6R1 PTBP2
PTK2B RALBP1 REX1BD SMARCA4 SMC1A SNCA TATDN2 VWA7

Down-regulated or lower (68):
CHRNA6, EIF4EBP1, BCAR3, MYL9, ACTB, DDX5, GPRC5B, HAUS7, GUCY1A2, MAPKAPK2, ADAM5, FOLH1, TPD52L2, ZNF783, DDOST, EIF4A1, ADAM3A, ATP6V1D, PRKACA, FGFR2, ZNHIT2, FKBP1A, GABRG2, DEGS1, FUT2,
ARL1, BCL2L1, ASGR2, TGFBR2, ADAM12, BZW1, ATP8B4, GGTLC2, CD47, EED, PSME2, OXCT1, ELK4, CHD3, H2AC6, JMJD6, AMH, ASB1, UBE3B, FBN1, ANKRD36BP2, TIMM17B, ALDOA, ADGRE3, LAGE3,
DUSP3, CLSTN1, COL5A1, BCL6, CES3, ATG4B, CNOT4, STAT5B, APOC4, ATP2A3, BRCA2, ZC2HC1C, IKBKE, ACTR5, DSP, DNASE1L1, C8A, CRYBB1
